Set: CPC017 ASC 24H-ikk 16-10.0
Species: Homo sapiens
Database: Enrichr library LINCS L1000 Chem Pert
Set type: genes differentially expressed after treatment with a drug or compound
Resource: https://clue.io/

Up-regulated or higher (79):
ABI2, ADAM20, AMOT, ANKRD12, APBB2, APOC1, ARHGAP28, ATP6V0E1, BATF, BBS4, C2CD3, CA12, CACNA1D, CACYBP, CASKIN2, CBFA2T2, CBX3, CCDC134, CCL25, CCP110, CD81, CDC20, CDK2, CDK4, CDS2,
CHRDL1, CHRND, CIZ1, CLASP2, CLCN7, CLN5, CLPX, CLTA, COL1A1, CRISP1, CRISP3, CRK, DICER1, DLGAP1, DLGAP4, DNAJC9, DSG2, DTL, ELP4, EP400, FAM53C, FOXC2, FRS2, FSHB, GMNN,
GNG13, GNL3L, GPR12, GUCY1B1, GUCY1B2, HAT1, HIPK2, HLA-F-AS1, HSPH1, HUS1, IQGAP1, KCNF1, KDM4B, LOXL1, MAN2B1, MELK, MSH6, NAXD, NTRK2, PTK2B, PTPN12, RELB, RMC1, RPL39L, SMC1A,
SPAG4, STK10, TCP10L, TCTA

Down-regulated or lower (84):
ADAM3A, ADCK2, ADH1B, AKT1, ALDH1A2, AMH, ANXA11, AP1S1, AP3D1, APBB2, ASGR2, ASMT, ATP2A3, ATP5MJ, ATP6V1D, AVEN, BAD, BICD2, CADM4, CAPN10, CBLB, CCL5, CDK10, CENPS, CEP131,
CEP57, CEP85, CES3, CHD7, CLSTN1, COPZ2, CYP51A1, DAXX, DICER1, DNAJC1, DUSP3, DYNLT1, EHMT1, EID1, EIF3M, EXOSC4, FAM149B1, GAP43, GCLC, GDI2, GFI1B, GRK3, H2AC8, HCG4, HTR3A,
IGF2R, IKBKE, IL27RA, IMPDH1, LAGE3, LLPH, LSR, MCM3, MYL9, NPEPL1, NPRL3, OXCT1, PKLR, PRKACA, PRKAR1B, PSMC4, REEP4, RETREG2, RPA1, RPL18, RREB1, SH3BP5, SLC5A6, SNHG20, SOX11,
SPINK2, STAT5B, TAFAZZIN, TIMM17B, WNT7A, WSB2, XBP1, YJU2, ZC2HC1C
